LJP009 HA1E 24H-ALW-II-38-3-10
Homo sapiens, Enrichr library LINCS L1000 Chem Pert

Set type: genes differentially expressed after treatment with a drug or compound
Resource: https://clue.io/

Up-regulated or higher (35):
- ACTN1 (actinin alpha 1)
- AMIGO2 (adhesion molecule with Ig like domain 2)
- AMOTL2 (angiomotin like 2)
- ARHGAP29 (Rho GTPase activating protein 29)
- BPHL (biphenyl hydrolase like)
- CAST (calpastatin)
- CD36 (CD36 molecule (CD36 blood group))
- CDC42 (cell division cycle 42)
- CHL1 (cell adhesion molecule L1 like)
- CHMP6 (charged multivesicular body protein 6)
- DNPH1 (2'-deoxynucleoside 5'-phosphate N-hydrolase 1)
- DUSP6 (dual specificity phosphatase 6)
- EDN1 (endothelin 1)
- EGF (epidermal growth factor)
- EMP1 (epithelial membrane protein 1)
- GAS1 (growth arrest specific 1)
- GPER1 (G protein-coupled estrogen receptor 1)
- HLA-DRA (major histocompatibility complex, class II, DR alpha)
- HLA-DRB1 (major histocompatibility complex, class II, DR beta 1)
- HOXB6 (homeobox B6)
- HOXC6 (homeobox C6)
- KLF6 (KLF transcription factor 6)
- KRT18 (keratin 18)
- LIMS1 (LIM zinc finger domain containing 1)
- MFAP5 (microfibril associated protein 5)
- MX2 (MX dynamin like GTPase 2)
- NPY1R (neuropeptide Y receptor Y1)
- PHLDA1 (pleckstrin homology like domain family A member 1)
- PPBP (pro-platelet basic protein)
- RNF144A (ring finger protein 144A)
- RTN1 (reticulon 1)
- ST6GALNAC5 (ST6 N-acetylgalactosaminide alpha-2,6-sialyltransferase 5)
- THBS1 (thrombospondin 1)
- TM9SF3 (transmembrane 9 superfamily member 3)
- TUBB2A (tubulin beta 2A class IIa)

Down-regulated or lower (68):
C1R, BNIP3, CHI3L1, CORO1A, BNIP3L, SERPINA1, PGM1, SERPINE2, C1S, IGHD, FKBP11, LTF, MGP, CFB, AK4, S100P, FCGBP, COL1A1, KCNJ16, OLFM4, NTS, COXFA4L2, IGLV2-23, AKR1C2, ID1,
DCN, LUM, IPO13, HILPDA, PLTP, IGFBP3, IGKV1-5, GPI, TENT5A, CA9, PAICS, ENPP2, LRP4, EPHA3, IGFBP4, HK2, MFAP4, IGHM, SLC2A1, IL1R2, TFF3, P4HA1, TFRC, SNX7, FABP7,
SCD, PGK1, PROM1, P3H2, COL1A2, MAGEA3, HCLS1, TF, DDIT4, SLC16A3, CPA3, FABP5, JCHAIN, PLOD2, AUTS2, CXCL6, G6PD, GPX2
